LJP006 HS578T 3H-XMD-1150-10
Homo sapiens, Enrichr library LINCS L1000 Chem Pert

Set type: genes differentially expressed after treatment with a drug or compound
Resource: https://clue.io/

Up-regulated or higher (47):
AKR1C1 AKR1C2 ATP1B1 BTG2 CA2 CDKN1A CKB CXCL1 CXCL2 DDIT4 DNAJB1 FOSB GADD45B GATM HERPUD1 HEXIM1 HNMT IER5 INSIG1 JUNB KIF2C LCN2 MAOA MUC5B NGRN
NPRL2 NR4A2 NRIP1 NUPR1 PAPSS2 PMAIP1 PNP PPP1R3C RGS16 RGS2 RRAD SESN1 SIK1 SLC4A4 SSBP2 TFRC TNFAIP3 TSC22D3 TUBA4A ZFP36 ZNF185 ZNF331

Down-regulated or lower (46):
ALCAM, ANXA3, APOD, AREG, ARID5B, ATF1, CCL2, CPT1A, CSGALNACT1, CXCL10, CXCL11, DST, EDN1, EMG1, FOSL1, GBP2, GOLGA4, GOLT1B, GPRC5B, GUSBP3, HLA-DRA, HOXA10, HOXC6, LYZ, MAP7,
MMP9, N4BP2L2, NETO2, NPTX2, OLFM4, PEX11A, PPP2R3C, PRR11, RAB13, RGCC, RNASE1, SCGB1D2, SNRPE, TCF4, TFAP2A, TFAP2C, TFF1, THBS1, TPD52L1, TSC22D1, ZBTB20
